Silenced gene: THBS3
Species: Homo sapiens
Database: CM4AI KOLF21J CRISPRi Gene Perturbation Atlas, Harmonizome

Up-regulated genes (277):
UBXN10, CLVS2, BBS9, LKAAEAR1, CDK20, MMRN2, C1QTNF12, KLHDC1, CCDC63, TFAP2E, RSPO2, C10orf90, ARHGAP29, FOXP3, USO1, CD68, ZNF99, IL1A, LPIN1, LRRC73, FAM24B, RAN, PYDC1, RAD54L, EFCAB9,
ETNPPL, KDM6B, ATP8B4, CCZ1B, TRPV3, UBASH3B, THAP6, MRPL44, MTO1, LIME1, FGF20, GPR78, ZNF347, GIPR, SYNGR4, ZSCAN30, MSGN1, TNFRSF10B, PTCH2, CD86, ADRA1D, RNF128, GUCY1B1, GPR149, SLC37A2,
PLAGL1, RSPO3, NUDT10, NHLRC4, CRTAP, DYRK2, UGT1A8, TLR2, MTCL2, SPATA2L, MASP2, B9D2, DYNLT3, PIP4K2C, C20orf144, RPS23, PRSS38, TCTN3, TMPRSS5, CLNK, GJB1, SRGN, MSR1, TNFSF4, NGB,
SLC35D3, FAM78A, SFMBT1, FKBP6, NIBAN3, PCSK4, GATA3, SYT15, GPRASP3, ADAM8, MAPK8IP2, BEST2, TRIM38, TINCR, MRPL4, ACSL5, ITGAM, CFAP74, MARCOL, C11orf96, VCX3B, LOC124903372, PABPC4L, OTOGL, CHMP7,
IRAG2, F13A1, TRPC7, CDK16, EOLA1, GMFG, CCDC62, ABHD8, PTGDS, A3GALT2, NPIPA5, OXER1, WDR64, TALDO1, TBC1D26, UNC13D, ATP5MGL, CES4A, PCDHA6, TNFRSF13C, CX3CL1, CEP63, ACRBP, LTBP2, TTC9,
GTF3C4, ESCO2, CFAP126, NOL3, HTRA4, PTCH1, CRIPTO3, ZGPAT, CHRNE, ZNF511, ABCG4, PEX39, PCDHA2, TTLL10, KRABD3, CNTNAP4, IRX3, ACTL10, MEIS1, ARMH1, OAS1, ASAP2, CATSPERD, NDUFB1, GUSB,
SAMHD1, PACRG, VWA3B, SLC18A2, ACADSB, KCNRG, MARCHF10, S100A1, CCDC85B, LY6L, PCDHA5, CCDC83, LAYN, SHBG, DDX24, FAM20C, NDOR1, KRTAP5-11, SERTM2, PAPPA2, SPDYE6, TAL2, PKD1L1, SLC44A3, PGM5,
GREM2, TNFRSF11B, LRRC51, H4C13, RNF130, RNF222, EML1, GREM1, SSUH2, MPPED1, SMTNL1, SP3, PCDHB1, BARX1, SMIM5, SLC15A5, CLPSL1, CHRFAM7A, RSU1, LRRC2, GAGE10, MIER1, ZPLD1, SIDT1, MTNR1A,
ZFP57, APOBEC3H, MLIP, SFRP4, CHAC1, DACH1, COL6A6, ENPP6, TMIGD3, VSTM2A, GPR82, NCCRP1, NCAPD2, CYP26A1, ZNF488, CLMN, EMILIN1, FNDC8, DNAAF19, ROPN1L, REEP1, FAM86B2, CHRNA9, NAA80, SLC2A14,
IP6K3, ANGPTL7, SACK1A, OVCH2, TP53BP1, DOP1B, SEPTIN4, TENT5C, TMOD4, NUP133, KCNA1, CDKN1B, CD53, ATG9B, ACTL6B, FARSB, ZNRF4, ABCB1, DPYSL3, INAFM1, ETV2, NTF3, ODAD4, CA6, OR51L1,
PCDHGB4, TMEM147, GRM1, MMD2, MYO18B, FAM90A11, CDK6, GALNTL5, CD83, KLRD1, SYCP3, RGS8, TTC22, ISY1, SLC6A1, TMEM238L, IL15RA, ERFL, TDRD5, ULBP3, DCST1, ATIC, C22orf31, SULT1A2, CHIC2,
OR5B12, SEZ6L
